Gene list: MET knockdown 96h PC3
Species: Homo sapiens
Database: Enrichr library L1000 Kinase and GPCR Perturbations
Set type: genes differentially expressed after knockdown, knockout, mutation or overexpression of the named gene
Resource: https://clue.io/

Up-regulated or higher (300):
NTRK3, AVPR1A, ELAC2, EDN1, KCNJ5, FN3K, ZNF771, REPS1, ATP2A1, CES1, SNX13, CCKAR, YLPM1, ROBO4, RECQL5, SLC25A30, MAP2K1, MIP, DLGAP2, BFSP1, UBC, PTPRB, H4C13, GLI3, PPIL2,
MAP3K13, FBXO4, SSTR5, C22orf46P, PTGS2, H4C7, RNPEPL1, FSTL4, SOCS1, RPS24, TBCD, MAPK8IP3, TTC23, SMG6, KIF2A, TRIM13, GABRQ, TRPC5, KCNV2, TLL1, AGGF1, RCVRN, TAF6, INSL3, HAAO,
RNF17, DIAPH2-AS1, CDK5RAP3, SPTBN5, AGRP, HPS1, EPB41L5, GNAZ, KRT24, ASCC1, GGA3, ZNF701, NEUROG3, FOXO4, ZNF23, SLC66A3, MMP27, PSG11, RAPGEF3, TMEM94, SNTB2, LOC100506571, LMTK1, ACTN2, C1QTNF1,
CCDC82, FAM76A, MTRF1, SPPL2B, DYM, GRIN1, APIP, ESR2, HOXD11, WNT6, CDK12, HECW1, GPR15, RPL7, USP7, SYT12, KCNJ9, TTLL5, ZC3H3, CDH5, RP2, GMEB2, RNF208, HSPA12A, NOD1,
OR2B2, RBMXL2, TP63, HACL2, OTUB1, S100G, ADAM22, SSTR3, CRTC1, MTMR10, GRB10, LSP1, DUS2, APOL5, EEA1, ELSPBP1, DKK2, CCDC85C, SIK2, DRD5, DAXX, LRCH1, SUPT6H, SARDH, USP19,
MIER2, ZNF79, TRPV5, LIMS3, TNXB, GPR31, CNTN5, SOX30, TRIM3, ATP2B3, OR10C1, GPR75, ALDOA, ORC6, CCT8, NFE2L2, HEPH, PAX5, PACS2, SUSD4, MRE11, THRB, PSCA, KCNK2, TOP3B,
CBLB, CBLIF, CAMK1G, ZNF335, HCN4, GTF2F1, INHA, PPP1R10, APOA2, MAGEB4, RNPS1, DMPK, NEU3, TRAPPC11, ARHGEF1, VIPR2, CNOT4, OR7E24, HRH3, GRK6, GYS2, INTS3, SZT2, FCAR, RPL13A,
ELOA2, OPRK1, ZBTB7A, ADCY10, ROCK2, ARHGAP26, BIN3-IT1, OCM2, RARB, RPS7, DAB1, TRIM46, DGKQ, ZNF14, CATSPERG, RPL34, ABL1, GALT, PDC, HGS, FLJ11710, IFNA10, OR7C1, SCNM1, MRPL4,
BCL9, OR2S2, ING4, CACNA1G, PSMD5, ALX4, H2AC4, KMT2A, GNAT1, PAM16, CSH1, TLE4, ZNF480, H3C12, CTDSPL, CEP164, P4HB, ERCC5, LOC729164, GGA2, ZSCAN32, SNORA21, KCNMB3, IFNW1, MINK1,
YTHDC1, HDLBP, ZMIZ2, IGKV1-5, RIMS2, HHLA1, USP27X, LGALS8, MC3R, SMIM2, KRT35, TRMO, KLHL24, WSCD2, TP53I11, CTAGE11P, ATXN8OS, H4C8, GBX1, CHD3, HP, GPR137, ZFTRAF1, JRK, HTR3A,
PHAF1, EXOC7, CYP2C19, RAI1, EFR3B, EDRF1, CTC1, CD248, TMSB10, VPS16, HOXA5, P2RX2, BPHL, DDX24, IKZF3, SOCS7, CHRNB4, KHSRP, LINC02249, CABP5, DDR1-DT, CACNG2, SLC24A2, KIR2DL4, GGA1,
RALA, CRX, TAAR2, TCF4, IFNA17, MED6, IL6, PDE1B, ELK1, PLAC1, WNT16, SUGP1, TBX21, PRDM2, CLCN4, DPPA4, USP3, LOC441601, LY6G6E, TMEM186, AQP1, IL23A, SLC25A10, MED25, PAK5

Down-regulated or lower (300):
RNF14 AK1 SERGEF MRPS18C KATNBL1 SPSB3 SLC30A1 UBE3C MED14 TTTY2 RPS4Y1 PDCD2 RPS19 PAIP1 ELAC1 KIAA1614 ADCYAP1 LMO1 NOS3 EBF2 EPRS1 ACHE DFFB FBP2 SCN3B
MAP3K12 KAT5 RIPK1 BCAP31 L2HGDH KIFBP MAGT1 YME1L1 MYLK3 UBE4B PHC3 VAMP3 ORC4 BRAP LYN CENPI AP1B1 SPN C16orf95 RUVBL1 KLF8 PRKAA2 RUVBL2 POLR3D MYL3
LOC100507164 GYPE NIN PPA2 SLC36A1 RASSF8 RPL17 TULP1 ISOC2 MAPK3 BMP8B DPF2 WASHC4 TACR1 DRICH1 HNF1B IFNB1 OTUD7B DNAI7 NOS1 ASNSD1 RPL3L CFLAR CNBP PAX4
FGF23 CATSPERB MTRR PRKY FGD1 GRN CLTC EFCAB6 UBTD1 RPL24 OR1A2 SNRPD3 PAFAH1B3 SLC35F6 EIF2S1 TBX10 ARF1 IRF3 STAT2 RAE1 PBRM1 CHMP4A CDH20 MRPS16 LBR
C13ORF41 SOS2 FNDC8 ANAPC13 RPS4X RPL35A DMC1 TRPC6 FBXO22 TIMP1 PPP2R5A DELE1 KIFC3 PLSCR1 LCN1 GART SPAM1 GPR135 SUPT5H MATN4 CLEC1B PURG ERI3 FANCA MGAT5
MYH13 FKBP2 TSPAN4 ZNF136 FOXL1 DCLK2 PPP1R3A TIGD6 DDB2 SAA3P NSUN7 URB1 ADGRF1 CFAP74 COG5 SLC22A6 YAF2 SCAND2P NPEPL1 NDUFA2 B4GALT7 CCDC30 RBM34 LRRC41 RPL29
TXNRD3 NF2 SUMO3 CGRRF1 GEMIN4 ZFX HEATR1 POM121L2 IRS4 DRAP1 GNGT1 TMCO1 ORAI2 RPL27 LCAT TNIP1 SLC9D1 PCDHGA1 LGMN HSPA8 CPNE3 SYCP2 DDX18 TSSK1B TBX4
PARP16 CUL3 PNMA8A NAT8B ADGB METTL2B PARP1 BMPR1B CMTM6 GET3 TXNRD1 RER1 GNAS MTNR1A GLB1L CFAP43 SRCAP FOXN3-AS2 CFAP45 ATP6V1D BCL2 TRBV10-2 FAM224A PBOV1 PRDM9
CAD G3BP2 RHOT1 SLC13A3 DCUN1D4 EMILIN2 PSMC3 BARX2 DNAH3 RPS16 SLC5A12 TMLHE RABIF CD63 FMO1 MYH1 RFX3 UBE2J1 FOXD2 IPO4 VEZT GSN-AS1 WNT8B SIL1 CFAP46
CYP2U1 COPB2 KDSR PSMD9 MT2A HLA-B BUB1 FIS1 SPCS3 RPL37 TRPC3 MLEC RAP2B ANKMY1 ATP13A2 POLA2 HNRNPA3P1 ENOPH1 DUX4L8 THAP11 CIITA KLHL29 PPP2CB SLC35C1 LRRC75B
MPL MAP2K5 RAB2A RPL11 CREG1 OR2F1 PCDHA9 MBOAT7 AKAP10 PRKACG KPNB1 CCDC86 PRKG2 BIRC2 TPT1 ELP6 CCDC33 CEP85 CORT BTC KLK15 NXT1 BCCIP CASQ1 CLCC1
RND2 KCMF1 CRYGC FIRRM VEGFB RWDD2A TBL1Y USP34 ODF1 H3-3B PDE12 CEP41 MST1L JPH2 RPLP0 NDUFB1 LINC00837 ZXDB FHL3 FER ZC2HC1C TMOD2 USP49 POLR2C RUNX1
